Gene set: Fenofibrate-215 mg/kg in Corn Oil-Rat-Skeletal muscle-5d
Species: Rattus norvegicus
Database: Enrichr library DrugMatrix
Set type: genes differentially expressed in rat or human cells and tissues after a compound
Resource: https://ntp.niehs.nih.gov/drugmatrix/

Up-regulated or higher (277):
Abcc1, Abtb1, Acaa1b, Acaa2, Acadl, Acadm, Acat1, Acox1, Acsl1, Acsl4, Actn3, Acy1, Adipor2, Adora3, Agl, Aldh6a1, Amfr, Ampd1, Ankrd9, Apoc1, Apoo, Aqp4, Araf, Asb8, Atg101,
Atp2b1, Atp5f1a, Atp6v1f, Atp7b, Bag6, Banf1, Bhlhe41, Bin1, Bmpr2, Bola1, Btbd1, C1qbp, Ca3, Cacna2d1, Cacnb1, Calm3, Camk2b, Card19, Cavin1, Ccdc43, Cd36, Cdv3l1, Cert1, Chst10, Churc1,
Cisd1, Cldnd1, Clk4, Clns1a, Clpx, Cmbl, Commd8, Cops2, Cops4, Coq10a, Coq3, Cox6a2, Cox8b, Cpt1b, Cpt2, Crat, Creg1, Crot, Dapk1, Ddx6, Decr1, Desi2, Dgat2, Dscc1, Dusp3,
Echs1, Eci3, Egln1, Ehhadh, Eif4ebp1, Eif5, Eif5b-ps1, Elp2, Entpd4, Ephx2, Fabp1, Fabp2, Fkbp5, Fth1, Fyttd1, Galnt2, Gda, Ghdc, Glod5, Glul, Gmpr, Golga4, Gpcpd1, Gpihbp1, Gsta2,
Gstp1, Hadh, Hadhb, Herpud1, Hibadh, Hmga2, Hrc, Hrg, Ibsp, Il15, Inhbe, Ipo7, Kgd4, Klc1, Klf15, Klf9, Klhdc3, Klhl41, Klhl5, Kpna3, Lamp1, Lamtor1, Ldb3, Ldha, LOC364802,
Lrpprc, Ltap1, Lynx1, Maf1, Map2k1, Mapk12, Med25, Mef2a, Mfn2, Mgat3, Mllt3, Mlycd, Mrps35, Msl2, Msrb1, Mss51, Mtdh, Mustn1, Myl11, Mylk2, Myoc, Myot, Napa, Nedd4, Nek7,
Net1, Cbfb, Nlgn2, Nnt, Nol3, Nomo1, Npepl1, Npm1, Nr1d2, Nudt7, Obscn, Optn, Osbp, Oxr1, Pabir1, Pard3, Park7, Pde4dip, Pdk2, Pdk4, Pdp1, Pecr, Per1, Pfdn2, Pfkfb1,
Pfkm, Pgap6, Pgk1, Pgm1, Phlda3, Phospho1, Pik3ip1, Pitrm1, Plbd1, Plcg1, Plpp7, Pnpla2, Popdc2, Ppp1cb, Ppp1cc, Ppp1r1a, Ppp1r3c, Ppp3ca, Prkaa2, Psma4, Psma6, Psmc1, Psmc2, Psmd11, Psmd4,
Psme4, Ptp4a3, Pxmp4, Qki, Rab12, Rabl6, Rack1, Rai14, Rangrf, Rbis, Rere, RGD1561181, Rheb, Rmnd5a, Rnf7, Rpl6, Rps19, Rps20, Rps6, Rps8, Rxrg, Ryr1, Sar1b, Schip1, Scn1b,
Scn4a, Selenow, Serbp1, Sert1, Sesn1, Sgcb, Sh2b2, Sh3bgr, Slain2, Slc12a2, Slc25a20, Slc4a1ap, Smad5, Smyd2, Snrpel1, Spns1, Spop, Srbd1, Stmp1, Stt3b, Tacr1, Tbca, Tcp11l2, Tff1, Tle5,
Tmem38b, Tmem69, Tmem82, Tmod4, Tnks2, Tnni2, Tpt1, Tspan8, Ttn, Txlnb, Txnip, Ube2b, Ube2g1, Ubl3, Uckl1, Urod, Usp2, Vdac2, Vdac3, Vps51, Wdr13, Wdr45, Xpo7, Ybx1, Ybx3,
Zbtb7a, Zc3h15-ps3

Down-regulated or lower (322):
Psme2, Cox7b, Slc16a3, Irf2bpl, Tagln, Timm8a1, Ccl6, Uqcrh, Thbs4, Plbd2, Ntmt1, Degs1, Stard7, Dennd5a, Vegfa, Tor3a, Serp1, Idh3a, Cd48, Prc1, Epn2, Col6a3, Atp6v0b, Cd63, Apoe,
Trappc13, Mybpc1, Hmgn1, Col5a1, Hmgn3, Ap1s2, Mgp, Tubb5, Eln, Hcfc1r1, Gask1b, Dot1l, Hspa5, Anxa5, Tmem38a, Btg2, Csrp1, Maged2, Pcbp1, Tgm2, Rnase4, Mrfap1, Sdhb, Pdlim1, Selenop,
Dyrk2, Rnpep, Xirp1, Rps15, Rpsa, Cnn3, Rhoc, Snw1, Babam2, Tdrd7, Tmem126a, Cxcl12, Dusp8, Mrps27, Tmem11, Mfap5, Ndufb5, Hhatl, Mrpl42, Stbd1, Mims1, RT1-DMb, Trim63, Rps3a, Hspb7,
Cav1, Tubb4b, Cycs, Mast4, Fcf1, Htra3, Rtl8a, Uba2, P4hb, Myl3, Smtnl2, Rpl39, Fam89b, Bzw2, Cdkn1c, Selenof, Orai1, Mfge8, Adam15, Itgb1, LOC685883, Akr1a1, Sparcl1, Tspan12, Psmb7,
Timm10, Wdr83os, Arid2, Slc25a36, Bag3, Bpgm, Myh9, Eif2s2, Micos10, Rab11fip5, Septin2, Fcna, Sdcbp, Stmn1, Rps17, Tsen34, Rhoa, Acadvl, Col5a3, Snx5, Cd74, Atp5mc1, Lzts2, Snrpb, Cpa1,
Rpl10a, Atad1, Sdhd, Mlip, Pfdn1, Mavs, Tpm2, Snrnp27, Tpp1, Ddit4l, Canx, Fhl1, Slc16a1, S100a16, Nnat, Armcx3, Alkbh3, Smpd1, Rpl12, Rcn3, Flna, Bmal1, Ywhah, Myadm, Mrps12,
Csde1, Ola1, Rarres2, Kiaa1191, Sptbn1, Tjap1, Col1a1, Zfp36l1, Pmp22, Rexo4, Ppa1, Igfbp5, Kmt5a, Rnf10, Hacd1, Txn1, Col14a1, Arl6ip5, Pdlim3, Marcks, Sod2, Nrep, Csrp3, Nptn, Dffa,
Prph, Hspb8, Laptm4b, Bzw1, Pgam1, Cdc42, Adgre5, Hopx, Dnpep, Ndufb8, Dstn, Akr1b1, Raly, Tpm4, Eif2s1, Itga7, Atp5f1c, Idh3g, Ldhb, Myh11, Timp4, Ssr2, Slc38a2, Tmem50a, Prdx2,
Ehd2, Itgb1bp2, Ndufa3, Igfbp6, Htra1, Ywhag, Tmed9, Col4a1, Atp1b3, Ndufb11, Cavin2, Serpinh1, Sec11a, Atp1b1, Ndufa5, Mbd3, Macrod1, Plpp3, Acta2, Acss2, Dcn, Ahdc1, Actn2, Atp5mc3, Stac3,
Rnasek, Ivd, Trim72, Mdh2, Mpz, Tmed10, Cavin3, Depp1, S100a4, Cryab, LOC690109, Tmem256, Col6a1, Acta1, Gpx8, Dus1l, Lmcd1, C13h1orf115, Trim35, Akt1, Itm2c, Slc25a3, Cebpd, Cfl1, Zdhhc16,
Postn, Immt, Uso1, Puf60, Rraga, Ramp1, Atp5f1d, Tuba1b, Tigar, Rrad, Wls, Mybph, Casq1, Slc37a4, Bckdhb, G0s2, Coa5, Lgals1, RT1-Da, Fitm1, Gbe1, Nexn, Mpc1, Tppp3, Rtn2,
LOC100125365, Eef1b2, Ltbp4, Mcee, Ankrd10, Vim, Emc10, Anxa1, Itgbl1, Gadd45a, Dhrs7c, C1qc, Mtch2, Slc25a4, Sub1, Arf4, Bsg, Pcolce, Slco2b1, Apln, Ccng1, Dlat, Hspb6, Sparc, Gdi2,
Abra, Tagln2, Ube2j2, Cox10, Gnb1, Tceal9, Ndufa10l1, Tnfrsf12a, C20h6orf136, Fuom, Gpc1, Slc25a25, Dhrs11, Ckm, Cnot8, Pnp, Kmt5c, Ackr3, Tjp1, Alas2, Ccdc80, Wdr1
